Gene list: BRD-A26002865_V4877_HEPG2_6.0_h_10.0_um
Species: Homo sapiens
Database: Harmonizome dataset LINCS L1000 CMAP Signatures of Differentially Expressed Genes for Small Molecules
Set type: small molecule perturbation
Association: gene-small molecule associations by differential expression of gene following small molecule perturbation
Measurement: gene expression by L1000 assay

Increased expression (118):
1060P11.3, ARHGAP29, ARID4B, AXL, BAZ1A, BAZ2B, BCL3, BHLHE40, CCL20, CCN1, CCNL1, CDKN1C, CHIC2, CHKA, CHRDL1, CITED2, CLK4, CLU, CNN3, CROCCP2, CXCL1, CXCL2, CXCL3, CXCL8, DDIT4,
DEPP1, DHRS2, DMTF1, DNMBP, DUSP1, DUSP5, DUSP6, EFNA1, EGR1, FNBP4, FOS, FOSB, FOSL1, GADD45A, GADD45B, GOLGA4, GSE1, HES1, ICAM1, ID2, IER2, IER3, IFRD1, IKBKE, IL6,
ING3, INPP1, IRF1, IRS2, JUN, JUNB, KDM5B, KDM5D, KHDRBS1, KRT7, KYNU, LRRFIP1, LTF, MAFF, MAGEB2, MGP, MT1E, NAA16, NAV3, NCALD, NFE2L2, NFKB2, NFKBIA, NFKBIE, NINJ1,
NPTX2, NR4A2, PER2, PHLDA2, PLK2, PPP1R15A, PRKRIP1, PSPC1, PTBP2, RBM39, RCOR3, RELB, RFTN1, RLF, RRP8, RSRC2, SERPINA3, SERPINA5, SERPINB9, SFRP1, SLC2A6, SMAD3, SNHG32, SOD2, SOX9,
SRSF11, TCF7L2, TESC, TEX10, TIPARP, TKTL1, TM4SF1, TMEM87A, TNFAIP2, TNFAIP3, TNFSF10, TNIP1, TSC22D2, TXNL4B, ZFP36, ZHX2, ZNF189, ZNF451

Decreased expression (96):
- DAB2 (DAB adaptor protein 2)
- IGKV4-1 (immunoglobulin kappa variable 4-1)
- GPNMB (glycoprotein nmb)
- CEACAM5 (CEA cell adhesion molecule 5)
- MAD2L1 (mitotic arrest deficient 2 like 1)
- PFN2 (profilin 2)
- LTBP1 (latent transforming growth factor beta binding protein 1)
- ATP1B3 (ATPase Na+/K+ transporting subunit beta 3)
- GREM1 (gremlin 1, DAN family BMP antagonist)
- IMPDH2 (inosine monophosphate dehydrogenase 2)
- IGKC (immunoglobulin kappa constant)
- IVNS1ABP (influenza virus NS1A binding protein)
- MME (membrane metalloendopeptidase)
- BLTP2 (bridge-like lipid transfer protein family member 2)
- GZMB (granzyme B)
- CCNB1 (cyclin B1)
- TSPAN13 (tetraspanin 13)
- TMEM97 (transmembrane protein 97)
- CEMIP2 (cell migration inducing hyaluronidase 2)
- MTHFD2 (methylenetetrahydrofolate dehydrogenase (NADP+ dependent) 2, methenyltetrahydrofolate cyclohydrolase)
- PKM (pyruvate kinase M1/2)
- IGKV1-5 (immunoglobulin kappa variable 1-5)
- CANT1 (calcium activated nucleotidase 1)
- LYZ (lysozyme)
- AHNAK2 (AHNAK nucleoprotein 2)
- TOP2A (DNA topoisomerase II alpha)
- RNASE1 (ribonuclease A family member 1, pancreatic)
- P4HA1 (prolyl 4-hydroxylase subunit alpha 1)
- CAST (calpastatin)
- NPC2 (NPC intracellular cholesterol transporter 2)
- DPYSL2 (dihydropyrimidinase like 2)
- SFN (stratifin)
- SPCS3 (signal peptidase complex subunit 3)
- B3GNT1
- LY96 (lymphocyte antigen 96)
- TSPAN3 (tetraspanin 3)
- CA12 (carbonic anhydrase 12)
- EPRS1 (glutamyl-prolyl-tRNA synthetase 1)
- EMP2 (epithelial membrane protein 2)
- UNC13B (unc-13 homolog B)
- TUBB (tubulin beta class I)
- S100A9 (S100 calcium binding protein A9)
- S100A10 (S100 calcium binding protein A10)
- PSAT1 (phosphoserine aminotransferase 1)
- SERPINB5 (serpin family B member 5)
- PRUNE2 (prune homolog 2 with BCH domain)
- FCGBP (Fc gamma binding protein)
- LIPA (lipase A, lysosomal acid type)
- TM9SF2 (transmembrane 9 superfamily member 2)
- TNNT1 (troponin T1, slow skeletal type)
- KRT5 (keratin 5)
- PDIA6 (protein disulfide isomerase family A member 6)
- CD14 (CD14 molecule)
- PGK1 (phosphoglycerate kinase 1)
- TMEM14A (transmembrane protein 14A)
- ENO2 (enolase 2)
- MLEC (malectin)
- HERPUD1 (homocysteine inducible ER protein with ubiquitin like domain 1)
- TRIP13 (thyroid hormone receptor interactor 13)
- HMGB3 (high mobility group box 3)
- PRDX4 (peroxiredoxin 4)
- POU2AF1 (POU class 2 homeobox associating factor 1)
- CLTC (clathrin heavy chain)
- LPCAT1 (lysophosphatidylcholine acyltransferase 1)
- IGL (immunoglobulin lambda locus)
- GLUL (glutamate-ammonia ligase)
- SRC (SRC proto-oncogene, non-receptor tyrosine kinase)
- KIF20A (kinesin family member 20A)
- CALU (calumenin)
- CDK1 (cyclin dependent kinase 1)
- SLC7A11 (solute carrier family 7 member 11)
- RAP2A (RAP2A, member of RAS oncogene family)
- IGHM (immunoglobulin heavy constant mu)
- CD163 (CD163 molecule)
- NELL2 (neural EGFL like 2)
- TLCD3A (TLC domain containing 3A)
- CALM1 (calmodulin 1)
- PDE4DIP (phosphodiesterase 4D interacting protein)
- C14orf132 (chromosome 14 open reading frame 132)
- SLC1A1 (solute carrier family 1 member 1)
- PCP4 (Purkinje cell protein 4)
- DPT (dermatopontin)
- TPBG (trophoblast glycoprotein)
- PGAM1 (phosphoglycerate mutase 1)
- IMPA2 (inositol monophosphatase 2)
- GPX2 (glutathione peroxidase 2)
- METTL9 (methyltransferase 9, His-X-His N1(pi)-histidine)
- GARS1 (glycyl-tRNA synthetase 1)
- TMEM47 (transmembrane protein 47)
- FBLN1 (fibulin 1)
- JCHAIN (joining chain of multimeric IgA and IgM)
- HSPA8 (heat shock protein family A (Hsp70) member 8)
- PDGFD (platelet derived growth factor D)
- RPS6KA2 (ribosomal protein S6 kinase A2)
- HBB (hemoglobin subunit beta)
- TMEM243 (transmembrane protein 243)
